Desloratadine
Homo sapiens, Enrichr library LINCS L1000 Chem Pert Consensus Sigs

Set type: genes differentially expressed after treatment with a drug or compound
Resource: https://maayanlab.cloud/sigcom-lincs/#/Download

Up-regulated or higher (247):
TNFRSF1A PALLD MUC5B GRIA2 S100P CCL13 LTF IL2RB RAB40B HOXC6 EIF2S3 GATM WDR13 SULT1A1 BNIP3L SNAI2 SEPHS2 INSIG1 F13A1 PAX5 PLXNC1 STOM MEOX2 CDK5RAP3 CEACAM6
ATP6V1B2 TRAF5 ABCC3 CP PEPD TMEM176B MFAP2 TPBG NEU1 CANT1 LAMB3 MAF TSKU CCL8 MDK CST3 LPCAT1 SULT1C2 LPAR1 HPGD FIS1 FABP4 SDC2 AKR1C3 LYPD3
MARCKSL1 IFRD2 FZD10 RAMP1 MRPS2 NRN1 TBC1D4 CXCL13 MSL1 SLC7A8 HNMT ASMTL LCP1 LOXL1 CHI3L1 PLTP MAFB AKR1B10 ACSF2 PLEKHA5 SLC7A7 SOX9 PIR ETNK1 IL32
RGS5 MYBPC1 PODXL GLUL LEF1 MTUS1 SLC2A10 COX7A1 AMDHD2 SLC12A7 PTPRN2 ANO1 LY96 PNKP MFAP5 TUBA1A HLA-DOB MAPK6 ARID4B TCN1 IRF7 C1R ARAP2 AP2M1 CYBB
SLC6A8 FCGRT ARHGEF18 DCLK1 TPP1 MGAT4B CCNB1 ABCG1 SPINK1 LY6E ARPP21 JCHAIN AGR2 IGFBP2 SSBP2 PLPP3 CD27 GALNT7 KRT19 TRAPPC6A ENPP2 CD40 LAMB2 MAP7 HCK
POU2AF1 MKNK1 KAT6A RGL1 MEOX1 BASP1 MAGED1 SMC1A G0S2 EVI2A CCL19 VGLL4 CCL21 RNASE1 TFF2 CLIC2 FMOD CYBA BHLHE41 SELENOP TMEM97 MACROD1 SLC16A6 EFNB2 HOPX
LPAR6 ATP2A3 GREM1 MRTFB SLCO2B1 MMP1 CTSA PTGDS SCAND1 TFF3 MMP9 NADK HLA-DMB IRF9 CD14 DPYSL2 GPNMB CEACAM5 IL33 CXCL14 SLC1A1 CD99 GPI PLEK A2M
CALML5 BAD ACP5 CCN3 ITGB4 TSPAN8 SAMSN1 MLPH FXYD3 CTSH PRODH LCK CXCL12 QPRT ISG20 TNFRSF14 WDR7 ASPH COL6A3 HLA-DPA1 C1QB FOLR2 TMEM176A MID1IP1 TBX3
MME OLFM4 FMO1 CYB5R2 SERPINB5 MFHAS1 PIM2 TFF1 MS4A6A MYL6B IFI27 IL7 RBM34 TIMM9 C1QA CHI3L2 PFKL SCG5 CD52 RTN2 SASH3 KLF5 CD79A TMC5 NTRK2
PTPRCAP SELENBP1 BLVRA CDK14 CHL1 TSPYL5 ENO2 BANK1 PIK3C2B C1RL MSX1 C1S CYCS RAB29 CD163 NRCAM SLC67A1 ALDH1A1 COLEC12 COL7A1 SOCS1 CHST2

Down-regulated or lower (249):
ABCD3, ADA2, ADD3, ADGRE1, ADGRG6, ADGRL2, AFF1, AFP, AGPAT5, AHNAK, AHSG, AKT3, ALB, ALDH1A3, ALDH8A1, AMBP, ANXA1, ANXA2, APOA2, APOB, APOC3, ARHGAP29, ARHGEF40, ARPC2, ATAD2,
ATP10B, ATP5F1E, ATP5MG, ATP8B1, AXL, BDNF, BHMT, BID, BST1, CAB39, CAPG, CAPN2, CASP10, CAV1, CAV2, CCDC86, CCL5, CCN1, CCND2, CD9, CDH1, CDH2, CEP70, CHAC1, CHEK1,
CHIT1, CKB, CLDN1, CNN3, COL9A3, CPA4, CPB2, CPN1, CREB3L2, CRHBP, CRIP2, CSGALNACT1, CSNK2A1, CST6, CXADR, CYP4B1, DCBLD2, DCLRE1C, DDX21, DDX3Y, DEFB1, DHCR24, DHRS2, DIRAS3, DKK1,
DLL3, DNAJC6, DPP8, DSTN, EDN1, EIF5B, ELOVL2, ENO3, EPHB2, EPX, ESM1, FABP1, FAM171A1, FBXW12, FDX1, FGA, FGG, FJX1, FLRT3, FN1, FOSB, FZD6, GAD1, GATC, GINS4,
GLB1L2, GLIPR1, GNAI1, GNAS, GPRC5A, GPSM2, GPX3, GTF2H3, HAL, HAUS2, HEATR1, HNRNPH1, HOMER3, HSP90AB1, ICAM4, ID1, IFIT2, IGFBP1, ITGB3, ITIH2, IVNS1ABP, JAG1, JPT1, KANK1, KCNJ16,
KCNK2, KCNQ2, KIF14, KIF18A, KIF23, KRT18, LAPTM4B, LECT2, LGALS1, LGALS3, LGR4, LSM5, LTA4H, LYPD1, MAGEB2, MAMLD1, MCM10, ME2, METTL5, MKNK2, MSLN, MT1E, MT1G, MT1H, MT1HL1,
MT2A, MYBL1, MYL12B, MYO1B, NAP1L1, NAT2, NBL1, NCAM1, NCAPD3, NDC1, NETO2, NLRP2, NOP56, NOTCH2NLA, NPIPB3, NR1H2, NR4A2, NT5E, NTM, NUP85, NVL, OAT, OGFOD1, OIP5, ORC6,
ORM1, P3H2, PABPC4, PANK2, PBX3, PCK1, PCNA, PDCD4, PDZD8, PDZK1, PELI1, PHLDA1, PIN1, PLAT, PLEKHJ1, PLK1, PLK2, PLPPR1, POLR1B, PRIM2, PRR11, PSAT1, PTTG1IP, RAB3B, RELN,
RGCC, RIPK4, RPS25, RPS5, RRP12, RRS1, S100A10, SATB2, SEC11A, SEMA3A, SERPINA6, SERPINA7, SERPINC1, SERPIND1, SERPINE1, SKA1, SLCO3A1, SMS, SNRPB2, SNRPD3, SNRPG, SNX10, SPARC, SPC25, SPRR3,
SVIL, TAL1, TCTA, TGFBR2, THBS1, TIMM8B, TKTL1, TMEM123, TMEM230, TMX4, TNFAIP3, TRAPPC4, TRHDE, TSPAN12, UBE3B, UBR7, VCAN, VTCN1, XRCC2, YME1L1, ZNF160, ZNF44, ZNF721, ZW10
